Tgfbr2 knockout mouse GSE36778 sample 2025
Mus musculus, Enrichr library Gene Perturbations from GEO

Study: GSE36778
Set type: genes differentially expressed after knockdown, knockout, mutation or overexpression of the named gene
Resource: http://www.ncbi.nlm.nih.gov/geo/

Up-regulated or higher (320):
Col8a1, H3c6, Cox6c, Serpina3n, Rpl41, Ms4a6c, H3c3, Gnb1, Csf1r, Rbm3, Olfml3, H2-Q6, Mustn1, Nfe2l2, Pde5a, Cox5b, Tmem119, Cfh, Sfrp4, Tcn2, Ppp2ca, Laptm5, Atp1b3, H1f0, Serpinf1,
Cdh11, Emp1, H2-Eb1, Maf, Rexo2, Plpp3, Ctsc, Adgre1, Ly6e, Park7, Snord14e, Cdk4, Ywhah, Col1a1, Tuba1b, Bmp6, Atp5f1d, Dnajb4, Emp3, Dab2, Srpx2, Fn1, Tax1bp3, Lpar1, Srgn,
Lrrc8c, Abra, Fbln2, C1s1, Tspan6, H3c11, Arhgdib, Aldh1a1, C3, C1qb, Ccl19, Stmn1, S100a4, Itih4, Igfbp4, Mall, Vwf, Col6a3, Rhoj, Osmr, Tmem176b, Cd93, Tma7, Lsp1, Cdh5,
Ptgs2, Ahsg, P2rx1, H2ac15, Lgmn, Anxa5, Capza1, Ube2d3, C1qa, Hnrnpab, Sh3bgrl3, H2-Ab1, Thbs1, Ctxn1, Itga5, Zfp36l2, Midn, Pea15a, Fcrl2, H3c2, Myl12b, Kdelr3, Tspan4, AI607873, Mdh2,
F13a1, Ghr, Oasl2, Dpt, Angptl7, C1qc, Ly6a, Cd74, Tnfrsf11b, Rab2a, Dpep1, Kdelr2, Cmtm3, Mmp2, Fads2, Adamts1, H2ac7, Psma6, Scd1, Snord14d, Rpl3, Ifitm3, Slc3a2, Tnnt2, Sdcbp,
Cygb, Adgrd1, Serp1, Trf, Sri, Ifitm2, Gm6682, Fstl1, Phlda3, Dio2, Timp1, Ly86, Slc43a3, Ddah1, Btg2, Vps25, Errfi1, Msmo1, Chad, Lgals9, Tbx20, Fgfr2, Gpx1, Sik1, Hspa1b,
Pcolce, Calm1, Adh1, H2bc23, H2bc7, Upk3b, Arid5a, H2-K1, Fxyd5, Pitpna, Wfdc17, Svep1, Psenen, Adamts2, Id1, S100a10, Bmp4, Ctss, Ndufb6, Gabarap, Cd68, Phf5a, Gpx3, Txn1, Id2,
Flnc, Etfb, Rpl39, H2bc13, Anxa2, Sat1, Pdia3, Ltbp2, Dap, H3c14, Igf1, Gal3st2c, Ckb, Vcam1, Dusp1, Tpm4, Zbtb16, Mtch1, Rhoa, Pdpn, Tuba1c, C4a, Slco2a1, Psmb2, Lgals3bp,
Loxl1, Tubb5, Rap1b, Sfrp1, Sumo2, Lox, Timp3, Sncg, Prss23, Lyve1, Sdc3, Nudt4, H2ac18, Pi16, Adamtsl2, Rgs10, H2-L, Lclat1, Tuba1a, Lum, Slc6a6, Mfap2, Gxylt2, C3ar1, Adm,
Plpp1, H2ac19, Tgfb2, Frzb, Actc1, Podn, Atf3, Ccn5, Stab1, Man1c1, Ephx2, Npr3, Eng, Cdkn1a, Rgs5, Fcer1g, Stat3, Corin, Rhoc, Rasl11b, Tspan31, Fbn1, Emcn, Ly6c1, Gja1,
Fads1, Ccl6, Cpxm2, Hnrnpk, Ccn1, Jam2, Slc25a5, Pln, H2ac23, Scd2, Lbh, Lgals1, Cited2, Fcgr2b, Actg1, Snx22, Anxa3, Brk1, H3c13, Fmod, Mrc1, Pnp2, Lyz2, Gpx8, Ehd4,
H2-Aa, Rps20, Rhob, Nr4a1, Cd34, Efhd2, Psmb4, Tubb6, Susd2, H3c10, Vegfd, Pltp, Serping1, Des, Cfl1, Ppic, Eln, B2m, Actg2, Elovl5, Emc2, H3f3b, HIST1H2AP, Cybb, Lbp,
Ucp2, Lrrc32, H2ac10, Cav1, Fxyd6, Dynlt1a, H2-Q7, Nt5dc2, Tgfb3, Htra4, Clec11a, Sfrp2, Cd82, Cthrc1, Cdc42, Rbp4, Col3a1, Npy1r, Eif4a1, Jun

Down-regulated or lower (280):
Ldlrad3 Dst Cds2 Atp1a2 Kcnh2 Rcn3 Sec31a Thsd4 9130221H12Rik Wdr1 Tnk2 Rhobtb1 Asap2 Aebp1 Adamtsl5 Osr1 Acsl1 Ank2 Gid4 Or2t49 Jup Vldlr Shisa4 Fmo2 Ank
Tns2 Gm14430 Gm3893 Mir143 Acadsb Crim1 Syne1 Crispld2 Itga8 Tspan2 Gm3892 Mgp Ncoa3 Dmd Mir145a Nexn Wwp2 Fzd2 Gm4724 Plcb4 Net1 Cspg4 Fry Sparcl1 Btg1
Utrn Ext1 2900026A02Rik Ramp1 Zfhx3 Marveld1 Casq1 Itgb3 Smim14 Slc48a1 Itga9 Hbb-bt Tppp3 Mylk4 Ecm2 Pitpnm2 Atp2a2 Cytl1 Adamts10 Mir100hg Hey2 Msrb3 Adcy5 Dmpk Slc2a1
Tinagl1 Ltbp3 Lgr6 Tgfbr1 Plin4 Galnt2 Clstn1 Angptl2 St3gal2 Mfap4 Col18a1 Mbnl1 Prrc2b Fbxo30 Gm5859 Adarb1 Mmp17 Limch1 Rock1 Neo1 Scube3 Wtip Sgcg Myo9b Trabd2b
Pdlim1 Wif1 Klhl38 Sec24d Serinc5 Mtus2 Cacna2d1 Asb2 Ltbp1 Septin6 Map1b Itgb5 Or2t43 Tns1 Herpud1 Ptgis Ptprz1 Wfdc1 Nrep Cped1 Tgm2 Hip1 Hbegf Prss57 Gm14326
Sorl1 Acan Abca2 Nox4 Myh10 Tagln2 Myocd Kcnma1 Scarna17 Septin9 Slit3 Dag1 Sntb1 Gask1b Kank1 Fblim1 Erdr1x Dsp Ccdc9b Dkk3 Col15a1 Zfp1003 Npr1 Sost Kcnmb1
Aoc3 Plekhg3 Gsn Hyal1 Fgf2 Slc44a2 Abcc1 Pdgfrb Ccdc3 Bcam Ntn1 Kcnj15 Hipk1 Fbxl22 Crtc3 Hba-a1 Syt15 Ppp1r14a Gm2026 Mcam Emc10 Nrbp2 Ldlrad4 Zyx Csrp2
Pde4dip Klhdc3 Cdkl5 Vezf1 Tmem47 Akt3 Ltbp4 Cald1 Sync Tmem43 Atp1b2 App Gaa Nnt Scpep1 Or2t29 Twsg1 Ncam1 Jph2 Arhgef10l Dock10 Efhd1 Inpp4a Lrrc75a Smpdl3a
Htr1b Mef2d Pmepa1 Ccnd2 Mfhas1 Pkd1 Serpine2 Perp Zbtb20 Smtn Glg1 Tmtc1 Myo1d Tnxb Psap Zbtb38 Calcoco1 Hbb-b1 Sh3rf2 Ergic1 Ctdsp2 Enpp1 Heyl Notch2 Lims2
Clip3 Mfge8 Bmp3 Phtf2 Atp2b4 Pdlim5 Sun2 Creb3l2 Itgbl1 Pamr1 Rrad Sod3 Sulf2 P3h2 Fbxo32 Coro1c Dock5 Crip1 Fgl2 Prelp Vamp2 Gnb4 Npnt Myh11 Samd4
Nupr1 Smpd1 Zfp362 Itga7 Bmpr1a Ttc7b Cdh6 Nomo1 Enah Sema3f Pkp4 Col4a2 Klf7 Slc20a2 Pdlim7 Lypd8l Slc25a23 Gatad2b Kif13a Hspa2 Inmt Phf2 Tmem229b Adgra3 Crebbp
Ttc28 Nr1d1 Hspg2 Map3k7cl Xpr1
